Organism: Homo sapiens
Source: Harmonizome dataset DeepCoverMOA Drug Mechanisms of Action
Set type: drug perturbation
Association: gene-small molecule associations by differential expression of gene following small molecule perturbation
Measurement: protein expression by mass spectrometry

High expression (99):
AZGP1, NRP1, LAMB3, SERPINE1, LAMC2, KMT2B, ANGPTL4, P4HA1, SLC2A3, ARG2, COL12A1, ALDOC, SYNE3, CPA4, MAFF, SPRTN, OSBPL7, SBSN, PLOD2, TACSTD2, PCBD2, COQ5, PFKFB1, KDM3A, PFKFB4,
DUOX1, ZFP36L1, IFRD1, COL18A1, NDRG1, FXN, PCBD1, DUSP5, PDK3, SDC4, UPP1, NR1D2, PLAUR, STC2, RAET1G, TMEM87B, ZNF646, IRS2, COL13A1, SMTN, KIAA1958, PDCD4, PLAU, JAG1, SERPINB8,
FOSL2, RIOK3, DAAM1, GCSH, ZNF264, TNFRSF10B, ANLN, ITGA2, PDK1, PRG4, AGPAT4, KLF4, HK2, SELENOK, ENO2, CKAP2L, KLK6, LOXL2, EPHA2, SGO1, NR1D1, MAP1LC3B2, DEGS1, TMEM184A, CIC,
GRPEL2, CD55, F2RL1, NEBL, NIBAN1, CCNA2, GDF15, SLFN5, SH2B2, PLIN2, PML, SLC1A4, CEP128, GPRC5A, CENPO, DOP1A, CCN2, RERE, HDAC5, ERRFI1, SLC7A1, SHANK3, CDCA5, BCAR3

Low expression (99):
ALS2CL, NTHL1, CYP1A1, MUTYH, RBMXL2, FTH1, FECH, FDX1, EEIG2, LIAS, POLD1, ODC1, NDUFA2, DDX11, NDUFA7, SPOPL, CIAO3, CLCN3, C12orf60, CDT1, NDUFA12, ZNF580, ORC1, MRPS18C, VWA1,
SDHB, PRIM2, NDUFS7, RBIS, ATXN1L, SGCB, DDX12P, TIGD5, ELP3, PPAT, NPHP4, TEX15, ZRANB1, MRPL16, TCP11L2, COA5, NDUFS1, RWDD2B, TAF1B, DNAAF2, CCNF, SGSH, GLUL, RNF145, NDUFS4,
ANAPC11, CDC34, CDK4, METTL17, CCNI, ALAS1, PSRC1, BAD, ZUP1, CCND1, CDC25B, NDUFS8, MRPS18A, NDUFS5, MT-ND1, MRPL33, ATMIN, RTEL1, ADAT2, POLR3G, HMGCR, POLR3F, POLD2, ERVMER34-1, CCNDBP1,
NDUFB8, GPBP1, ZIC2, CDK5RAP1, AKT1S1, MSX1, MRFAP1, ELP2, PRELID1, PRELID3B, FBXL6, NDUFV1, SLC7A2, DEPDC7, CYCS, CHCHD1, POLE, ZNF593, PJA2, CCDC170, PRKCH, NDUFV2, FTL, HYLS1

Set: KH7
Link: https://pubchem.ncbi.nlm.nih.gov/compound/135496218
